SMOX
Homo sapiens, Harmonizome dataset LINCS L1000 CMAP CRISPR Knockout Consensus Signatures

spermine oxidase. Polyamines are ubiquitous polycationic alkylamines which include spermine, spermidine, putrescine, and agmatine. These molecules participate in a broad range of cellular functions which include cell cycle modulation, scavenging reactive oxygen species, and the control of gene expression. These molecules also play important roles in neurotransmission through their regulation of cell-surface receptor activity, involvement in intracellular signalling pathways, and their putative roles as neurotransmitters. This gene encodes an FAD-containing enzyme that catalyzes the oxidation of spermine to spermadine and secondarily produces hydrogen peroxide. Multiple transcript variants encoding different isoenzymes have been identified for this gene, some of which have failed to demonstrate significant oxidase activity on natural polyamine substrates. The characterized isoenzymes have distinctive biochemical characteristics and substrate specificities, suggesting the existence of additional levels of complexity in polyamine catabolism. [provided by RefSeq, Jul 2012] (NCBI Entrez Gene Database, 54498)

Link: https://ncbi.nlm.nih.gov/gene/54498
Set type: gene perturbation
Association: gene-gene associations by differential expression of gene A following perturbation of gene B
Measurement: gene expression by L1000 assay

Increased expression (249):
LGALS3BP BIRC3 IRS2 TM9SF3 S100P HSPB8 IFI27 NEFH MT1X ID1 IFI44L EEF1A2 DHRS2 CASP10 TFF1 GPM6B AKAP12 ERAP2 HERC5 PRKCA KCNJ16 JMJD6 ITK SYNM IL7R
NELL2 STK10 MAGEA3 SLC30A1 CHRDL1 CCL5 ISG15 JCHAIN GPR171 MT1H PLP1 COQ8A IFIT1 NLGN4X MCAM RUNX3 TENT5A RBM34 MT1HL1 CRISPLD2 CCR7 POLG2 MX1 NTRK2 IGF1
MT2A NAP1L2 MT1F GALNT7 QKI GARRE1 IL32 ABCG2 IFIT3 MT1E TARP CRYAB FGFR1 CDKN1A LY75 LRP4 BTN3A2 SELL BST2 EPHB2 COL14A1 ATP1A2 IFI44 SORBS1 PBX3
PIK3CD PIP TNFSF10 PBX1 LGALS13 GZMA TNFAIP2 RHOF MAGEA12 TCN1 HOMER1 MATN2 TGFBR3 SIDT2 NES ARL14 DCHS1 TAP1 KYNU CSGALNACT1 CTSW EGR2 CCL4 CD96 SFRP1
IL2RG LEF1 SLC39A6 NID1 SPOCK2 NKG7 APOLD1 VWF CXCL12 GBP2 SOX10 IL6 ACKR1 GZMB FABP4 FXYD5 XIC TCIM AIM2 CXCL10 MAGED2 PSAP PIM2 SCGB2A2 TRIM14
TRIM22 OAS1 IRF7 RAPGEF2 GPR65 ITM2A C7 SORD IRF1 MT1M EDNRB ID3 TIGAR DES GOLGA8A FGF13 PTGER4 PHLDA1 FGF2 G0S2 DUSP5 ACTG2 NUDT4 IL15 PARP8
PDZK1IP1 NR4A2 CDH3 NR4A1 MX2 GBP1 CXCL13 GAREM1 ADGRG2 HBEGF SELE ZEB1 SLC22A4 AFF1 HERC6 CFH MAGEA1 SAMD4A LMCD1 PIP5K1B S100B COL15A1 TNIP1 KAT2B PFKFB3
AZGP1 ENTPD1 OAS2 SYNGR3 MGLL PTPRZ1 PPM1D PTEN JARID2 CD247 TCEAL2 CHST11 BCAS1 NACC2 KLRB1 SEMA3C SNX10 ZMAT3 TMEM255A CXCL11 SRPX PODXL SEMA4D PARP12 OASL
SP110 BMP2 PSMB8 BTN3A3 TADA2A OCRL PDE4D NAAA GOLGA8H TMEM100 APOD CDC14B GALC PSMB9 ANK2 FLNA HMGCS2 CXCL5 TBX3 IL2RB ACSL1 RELB IL2RA ITIH5 OAS3
RHOBTB3 LAMC2 POLR3G MYO1C ADO IFIT2 PLCE1 FKBP11 ID4 TFAP2C RBMS1 NPY1R HMG20B BTN3A1 CD93 LIPG OXTR TRIM9 NOTCH2NLA GCH1 GAD1 TENT5C ASAP1 BEX1

Decreased expression (250):
SELENOP, GAPDH, PERP, MAP7, GNAS, FST, S100A8, RNASE1, CIAO3, RPS4Y1, IFITM3, VTCN1, TIMM22, RPS5, DSP, IGFBP2, PDP1, KRT19, ALDH3A2, CASP2, DNMT3A, NUPR1, GPNMB, EMX2, NRGN,
COMP, WASF1, RAB25, HOPX, CTSH, NPY, GJA1, CST6, POLR2L, CRLF1, EMP1, CRYL1, TUBA1A, HEBP2, LPAR1, GSTA1, HTRA1, TACSTD2, CA12, HPGDS, PPL, AKR7A2, LOX, SFTPA2, CD9,
KRT6B, CLDN4, GPR88, IGFBP5, SERPINB2, ASPN, SDC2, TMEM126B, SIRT3, ARHGEF12, PDCD10, ZNF395, RAMP1, GLO1, CSTA, ZDHHC6, H1-2, SERPINF1, SPRR1B, CRABP2, CXCL14, COLEC12, WLS, IFITM2, EHF,
DNALI1, F13A1, DEPP1, VCAM1, KLK5, PRSS8, BBOX1, SPTSSA, PEG10, NDUFB6, LRBA, TPD52L1, COMMD8, EFHC2, CNN3, S100A14, ANGPT1, FOXG1, GUCY1A1, S100A2, CAMK2N1, STK39, CLEC3B, MLF1, EFEMP1,
TIMP3, NPM3, DAB2, PSD3, CYB5A, CTNND1, CD84, ACTL6A, BTF3P11, DDAH2, NINJ2, GPR37, IMPA2, COL3A1, LYPLA1, IPO13, DEPTOR, IL1RN, SERPINB5, TSPYL5, OTUB1, BCL11A, PITX1, MACROH2A1, RBX1,
SQLE, SLC25A14, COL10A1, LRRC17, ST14, ATP5MG, H1-0, IRF6, SMYD3, F2RL1, MALL, RIPK4, S100A9, ANPEP, CAPZB, AKR7A3, ANXA4, DDAH1, NPC2, KLK10, MPC2, CCNB1IP1, MYO6, TMEM158, REXO2,
AGAP1, CLDN7, NPR3, CIT, SFTPB, SUMO3, LDOC1, VSIG4, CD200, FUCA1, SLC47A1, FAM171A1, ZFHX4, LYL1, C2, RGCC, SPA17, TMEM14B, BAD, LDHA, CYFIP1, TUBB4B, C14orf132, ST6GALNAC5, IL1R1,
KRT5, MREG, TMSB15A, EPCAM, CRYM, FAM3C, NUTF2, IFT57, HPRT1, TUBA3D, SFTPC, LRRC40, PSMG2, ECT2, EIF2S3, SPRR1A, HNRNPL, CLDN3, CKS2, ZDHHC13, TIMM8B, PFDN5, KRT6A, AUTS2, DACH1,
DHRS1, SH3BP4, RPS8, DCK, CACNA1A, KHDRBS3, KLK7, SC5D, PCYT2, CAMK2B, RAB40B, MEA1, PSMA6, FXYD2, LRRC15, PLS3, TRAPPC2L, MARCO, OSBPL3, RNF141, TCEA1, PAPSS1, SPON2, PPP1R3C, SPINK5,
TRAM1, AURKA, GTF2A2, CP, LOXL1, SRP9, DAD1, FGFBP1, RHOD, SLC1A2, PPP1CA, PIN1, TPM4, YBX3, PLCH1, KCNN1, RACGAP1, HMGB3, MRPL19, NMU, FOLR1, PRDX3, MRPL13, ATP6V1F, NHS
